# CPC003 HA1E 24H-butein-10.0

Organism: Homo sapiens
Source: Enrichr library LINCS L1000 Chem Pert
Set type: genes differentially expressed after treatment with a drug or compound
Resource: https://clue.io/

Up-regulated or higher (71):
AASS, ABCA1, ABCA4, ACTL7A, ADGRB1, ADRA1A, AKAP13, AKAP9, ALDOB, ANKRD12, AOX1, APEH, APOB, ASRGL1, B3GALT4, BAHD1, BNC2, BTF3P11, CASKIN2, CCR3, CD81, CDHR1, CEP97, CGGBP1, CLN3,
CRB1, DDX27, DKFZP434A062, DTL, DTNB, EP300, EPS8, ERLIN1, FAM234B, FBXO9, FGA, FUT1, GMPPA, GOLGA2, IFT122, IGHM, IGSF3, IL16, IMPG1, ITGB3, KAT7, LIMCH1, MAU2, NPBWR2, NPM1,
NR2F6, PMP22, PMPCA, PNLIPRP2, POLR1HASP, PRPF18, PTK2B, PTN, RARB, SMC1A, SMG7-AS1, ST3GAL6, SYNGR3, TGFBR2, TJAP1, VPS26C, WASHC3, ZNF324, ZNF839, ZNRF4, ZP2

Down-regulated or lower (67):
ABCD3, ACRV1, ACSBG1, ADCY2, AKR1C1, AKTIP, AOX1, AP1M2, ARHGAP28, ARID5B, ARPC4, ATF4, ATP2C1, BATF, BCLAF1, CA12, CALR, CBFA2T2, CD7, CELF2, CEP135, CEP72, CEP85, CETN2, CLN8,
COIL, CPS1-IT1, CREBBP, DHRS7, DNPH1, DPY19L2P2, DSG2, EPB41L1, F11R, FNDC4, GOLPH3, GULP1, H4C4, HLF, HLTF, KCTD5, KLK13, KNOP1, KXD1, MCUR1, MTCL1, NAV2, NOP14-AS1, NOTCH1, NTRK2,
PDE4DIP, PPIA, PPP1R7, PSMD9, RADX, REEP4, RPP38, SKIC2, SPAG7, STAMBP, SUGCT, SYK, TIPARP, TMED10, WNT7A, WSB2, XBP1
